Organism: Homo sapiens
Source: Enrichr library LINCS L1000 Chem Pert Consensus Sigs
Set type: genes differentially expressed after treatment with a drug or compound
Resource: https://maayanlab.cloud/sigcom-lincs/#/Download

Up-regulated or higher (247):
RBM34 TGFBR2 ABCC5 FAM222B HSDL2 PIGP IGFBP5 SCD CHEK1 FZD1 BEX1 TDP1 TXN SHB AQP1 ATP6V1G1 CDC42 EEIG1 SORL1 ST6GALNAC2 PTPRZ1 TOMM20 PLEKHA1 SLC17A3 JPT2
MED7 FBXL12 TUBB2B RASSF4 BMPR1A IDE HNRNPU PURA GMFB FILIP1L TFF3 MATN2 MRPS30 DIO2 CST1 RPL36 P3H2 FGFBP1 KLF2 HSPA2 GNAQ PHLDA1 GALNT6 NHERF1 PIGB
ID4 OPHN1 GATM NCBP1 NUCKS1 AMDHD2 TNKS2 TFPI2 MYH10 EIF3J TARBP1 FMO2 TXNDC9 SLC6A3 TGFA PPARG CHSY1 KRT13 NOLC1 CX3CL1 MGAT2 PLEKHA5 TMEM38B ABLIM1 LEPROTL1
IPO7 ANKRD46 CEP55 ARMCX2 ARHGEF3 KDM5A TFPI OXTR GPX3 KANK1 RAP2A ZNF706 PLCB4 SERPINB5 NOL3 PLEKHM1 TAF9B OLFM1 PJA2 SLC2A3 HMGCS1 SRSF1 LAMP3 CEACAM6 ERP44
SPRR1A HOMER1 RBM7 ANP32B ETS1 CSNK1A1 ENC1 MT1HL1 SLC3A1 UBAP2 MARCKS PCNA SOBP PCYOX1 SLC2A5 SELENOW PRPF4 VPS35 ADM TYRP1 PRKCQ MPZL2 G3BP1 PTEN NAP1L1
ZNF189 ABCA1 AMIGO2 NMRK1 KLK6 WAPL ADGRE5 TMED5 MSN PLIN2 NEBL PCSK6 WSB1 RPL36AL ZNF532 SPTLC1 RPL26 C7 ANXA1 SFRP1 EMC2 IFIT1 COL4A3 LAP3 KCNJ15
TSPAN12 FOXN3 ZC3HAV1 PGAM1 LRRC17 HSPA1A PABPC3 DKK3 ST8SIA4 SPRR1B RAD23B PDGFD ANOS1 THBS1 SGK1 FXYD6 CTSV SPRR3 RIDA TIMM8B CCNE2 TAGLN RHOH AASDHPPT CETN3
TMED2 TDRD7 IMPA2 SYNCRIP AREG CEACAM1 TF FBP1 PLN KBTBD11 MT1H SALL1 DEPTOR BEX3 MEF2C ELL2 CCNC ICMT UBQLN2 CCT5 RDX MT1X TCF21 UQCRB ASF1A
HSPD1 AQP3 KIAA0753 PPP2R1B SLC35D2 LGALS3BP AGT CDK18 MSANTD2 TTN SPRR2B TIMM9 ACAA2 ERGIC2 KLF7 SLCO2A1 AOC1 GPC3 PLK2 MAL SCRG1 ELP1 RAB14 PEG3 NOSIP
SLC31A2 SPIN1 SLC16A4 GNA13 FKBP5 ADAM10 EXOC5 ZNF528 MRPS16 DNAJB6 JAM3 PPP6C OXA1L CXCL14 CADM1 TTC33 TM9SF3 EIF3H ARPC5L SMC1A RHOB FXYD2

Down-regulated or lower (243):
ACAN ACSS3 ACVR2A ADAMDEC1 ADARB1 AEBP1 AGAP1 AKAP9 AKR1B10 AKR1C1 AKR1C2 AKR1C3 AKR7A3 ALDH1A1 ALDH3A1 ANPEP AQP9 AR ASL ASNS ATF3 ATP11B ATP2B1 ATP6V0E2 AZGP1
BCAS3 BCHE BID BLVRB BTG3 BUD23 BUD31 CAPNS1 CCDC86 CCL20 CDK14 CDYL CFAP298 CFB CHI3L1 CHST1 CIAO3 CLC CLTB CNPY3 COG7 COMP CPA3 CRLF1 CRYM
CSF2RB CST3 CSTA CTBP2 CTTN CUL7 CXCL1 CXCL2 CXCL3 CXCL5 CXCL8 CYBRD1 CYFIP2 CYP1B1 DGKZ DKK1 DLC1 DMXL2 DNAJC2 DPY19L1 DUOX2 DUSP2 E2F2 EFHD2 EGFL6
EHF EIF3B ENPP2 EPHB6 EYA2 FAM3C FASN FCER1A FDPS FIS1 FTH1 G6PD GADD45A GATA2 GBE1 GCLC GDF15 GGA1 GNB2 GNMT GPATCH8 GPNMB HDC HGS HLA-DQA1
HMGB2 HSPA8 IARS2 IFITM3 IFT27 IGFBP2 IGLL1 IL13RA2 IL7 IRF6 ITGA4 ITGB1BP1 JCHAIN JUNB KCTD5 KDM3A KDM5D KLHL9 KRT19 KRT7 KRT81 KYNU LCN2 LDOC1 LMO4
LPIN2 LRRC15 LTF LYN MAD1L1 MAGEB2 MAGED1 MAMLD1 MAP3K5 MAP7 MCOLN1 METRN MLPH MMP9 MXRA5 MYCL NAMPT NARF NELL2 NFATC3 NOTCH2NLA NUPR1 NUSAP1 NVL ODC1
OPN3 OSR2 PDE4DIP PDGFC PDGFRL PFKL PLCL2 PLEK PLXNB2 PMP22 PNOC POLR2L POP7 PPOX PRDX2 PRG2 PRR15L PRTN3 PSD3 PSME4 PTGES PTX3 PUF60 PVALB PXN
RAB11FIP2 RAG1 RAMP1 RARRES1 REG1A REG3A RGS2 RHOC RNF103 RPS4Y1 RTN1 S100A8 S100A9 SCGB1D2 SEC14L2 SELENBP1 SERPINA5 SERPINB2 SERTAD2 SFRP4 SH3BP4 SLC25A1 SLC25A14 SLC44A4 SLC4A2
SLC7A11 SMAD1 SMYD3 SNAP25 SOCS2 SORBS2 SPATS2 SRGN SRPX SSBP2 STC1 STEAP1 STEAP3 STIMATE SULT1A1 SYBU TAX1BP3 TCL1A TDO2 TGFBI THY1 TMEM14B TMEM231 TPD52L1 TPM4
TPSAB1 TPSB2 TRIB3 TRIP6 TSC22D4 TSPAN4 TSPO VAV3 VEGFA VGLL4 VPREB3 WT1 ZDHHC14 ZKSCAN1 ZMYND8 ZNF394 ZNHIT1 ZYX

Set: AGP-103
